# LJP008 HA1E 24H-daminozide-0.12

Organism: Homo sapiens
Source: Enrichr library LINCS L1000 Chem Pert
Set type: genes differentially expressed after treatment with a drug or compound
Resource: https://clue.io/

Up-regulated or higher (22):
- APOBEC3B (apolipoprotein B mRNA editing enzyme catalytic subunit 3B)
- C11orf58 (chromosome 11 open reading frame 58)
- CD151 (CD151 molecule (Raph blood group))
- COL3A1 (collagen type III alpha 1 chain)
- COL6A1 (collagen type VI alpha 1 chain)
- CSGALNACT1 (chondroitin sulfate N-acetylgalactosaminyltransferase 1)
- EIF3F (eukaryotic translation initiation factor 3 subunit F)
- GLO1 (glyoxalase I)
- GSTP1 (glutathione S-transferase pi 1)
- IGKC (immunoglobulin kappa constant)
- IPO7 (importin 7)
- MET (MET proto-oncogene, receptor tyrosine kinase)
- MXRA7 (matrix remodeling associated 7)
- NID2 (nidogen 2)
- NTRK2 (neurotrophic receptor tyrosine kinase 2)
- PBX3 (PBX homeobox 3)
- RCAN1 (regulator of calcineurin 1)
- RIC8A (RIC8 guanine nucleotide exchange factor A)
- RPS5 (ribosomal protein S5)
- TM9SF3 (transmembrane 9 superfamily member 3)
- WEE1 (WEE1 G2 checkpoint kinase)
- XIST (X inactive specific transcript)

Down-regulated or lower (37):
PARP2, RNASE1, FGL2, THBS1, STX7, IGF1, KCNJ8, COL4A5, PDGFC, NRCAM, CYP4B1, PROM1, ESR1, PLA2G2A, EVI2A, OSBPL10, CRIP2, PTPRC, WWP1, MAN1A1, AKR1C3, UCP2, RARRES2, S100A9, ADH1B,
DEPTOR, IRS1, TRIL, IPO13, CREG1, CTSH, S100A8, PALLD, DNMT3A, TNFRSF25, AOX1, SDC2
